Set: I3C
Species: Homo sapiens
Database: Enrichr library Proteomics Drug Atlas 2023
Set type: proteins whose abundance changes after treatment with a compound
Resource: https://www.nature.com/articles/s41587-022-01539-0

Up-regulated or higher (144):
PLAAT3, ID1, GLMP, KBTBD6, ZNF776, DNAH1, ZNF195, DTNB, TTLL4, IFT56, RBM48, CCDC77, FBXL3, YPEL5, ZNF226, ATXN1, TPGS2, TMEM64, SEMA4D, MRPS18C, ATP9A, ERAP1, ERVK3-1, TOMM5, USP43,
KLK6, ARG2, PRKRIP1, MLLT1, ADGRG6, OMA1, FGF2, TRIM38, GATA6, NOP10, ZFP90, PPP1R2, MIER3, APBA3, ZNF544, RPL37, SNRNP35, DST, F2RL1, ZBED5, PJA2, LSM3, PAFAH1B2, INVS, VCF1,
TNNC2, BBS10, XBP1, PLD6, ZFP64, ZNF646, ZNF428, WDR20, ITM2C, USP48, ARHGEF3, TRIM8, B2M, DUOX1, CLASP1, CPEB2, TRIM7, ACTBL2, HIVEP2, ZNF766, RBM42, FIG4, DPY19L2, MYPOP, IRX4,
LAMA5, APLF, PWWP3A, CNTNAP1, FAM185A, MID2, AOC1, NEK4, LRRC7, PPHLN1, KMT2B, ICAM1, SH3BGRL2, CINP, GALNT5, RELCH, ATE1, PAIP2, RABEP2, RNF141, RFXANK, PRR3, SLC29A1, PTPRB, DUSP6,
MTERF1, DOP1A, GAS2L1, ANKRD24, FRMD6, COPRS, ABCB1, PKD2, ANKRD26, ITGB1BP1, PNKD, SS18L1, ZNF557, CCDC57, NR1D2, PYGM, C7, WHAMM, RUNDC1, UROS, MYNN, PEMT, CASKIN1, ZKSCAN4, SEL1L3,
SPATA33, CLCN3, CAMTA2, CNBP, KITLG, ZNF236, CBLL1, BBS9, MAPK14, CDK18, LYSMD1, SATB2, DENND5A, FKBP1A, NRM, ZFPM1, SETD5, PTPN21, PTBP2

Down-regulated or lower (145):
MARK4, HFE, DMWD, PDE3B, E2F3, GRHL1, ZBTB5, DOLPP1, PPP1R2B, TCF7, ZC3H12A, MYOM2, MYL9, CIC, TRERF1, TIMM17B, LRRC28, RAB27A, LYST, SHANK2, MAP2, PLPP3, DAP, HIPK1, LMBRD1,
RASSF5, TMC4, OASL, OPHN1, DYNLT3, ZNF317, ZNF639, BLOC1S3, NFE2L3, SON, RAB6B, SERPINE1, NDUFB8, KCTD2, MED8, GMCL2, FBXW7, ZBTB3, HDHD3, ASPM, PLEKHO2, ERGIC3, EIF2B4, SMAD1, DDA1,
ZNF518B, INPP5E, CREG1, MIB2, TM7SF2, ZNF503, BBS2, FBRSL1, SDHAF4, MKRN3, UBE2Q2, TEAD1, ZBED6, REEP1, CYP2U1, SFR1, CENPH, AFF3, PPP4R4, DXO, TSPAN15, ZNF337, SNX24, METTL6, SEMA4B,
CEP68, DNPEP, CEP295, MAPK7, ARRDC1, ZCCHC3, DPP8, TP53, SIAE, ZNF367, PIGO, ZBTB43, NIPSNAP3A, CLCN2, GOLT1B, EPHA4, ZNF611, TCEA2, RASSF2, NECTIN1, CRTC1, NACC2, CARD10, MYO1G, LINS1,
TMEM51, RCCD1, LRFN3, FGFR4, NEIL2, IFT70A, TIMM13, POLR1D, RNF170, NOMO1, ALKBH5, AEN, RGN, SLC26A6, ZNF101, RHOB, ENTPD2, CCT6B, SC5D, BTN2A1, THSD4, MON1A, JPT1, ZFP37, AGFG2,
SLC35A4, PKHD1L1, ARHGAP23, RAMAC, ZDHHC8, MCUR1, SUCO, RAET1G, NCOR1, ABHD3, PLEKHA2, PPP2R3C, FXR1, ZDHHC18, HTATIP2, CTDSP1, LPIN1, XRCC5, DCAF10, ZNF57
